# Silodosin_NCI-H1573

Organism: Homo sapiens
Source: Harmonizome dataset Tahoe Therapeutics Tahoe 100M Perturbation Atlas
Set type: drug perturbation
Association: gene-drug perturbation associations by differential expression of gene following drug perturbation
Measurement: gene expression by RNA-seq

Silodosin perturbation in NCI-H1573 cell line (Tahoe Therapeutics)

Increased expression (100):
- EGFR (epidermal growth factor receptor)
- PHLDA1 (pleckstrin homology like domain family A member 1)
- FTH1 (ferritin heavy chain 1)
- CYP24A1 (cytochrome P450 family 24 subfamily A member 1)
- SOD2 (superoxide dismutase 2)
- ERO1A (endoplasmic reticulum oxidoreductase 1 alpha)
- CES1 (carboxylesterase 1)
- PTGS2 (prostaglandin-endoperoxide synthase 2)
- FAM13A (family with sequence similarity 13 member A)
- KCNMA1 (potassium calcium-activated channel subfamily M alpha 1)
- PTPRJ (protein tyrosine phosphatase receptor type J)
- NGLY1 (N-glycanase 1)
- GCLC (glutamate-cysteine ligase catalytic subunit)
- ZNF638 (zinc finger protein 638)
- SP3 (Sp3 transcription factor)
- ZC3H11A (zinc finger CCCH-type containing 11A)
- ATP11A (ATPase phospholipid transporting 11A)
- TMEM165 (transmembrane protein 165)
- EIF4B (eukaryotic translation initiation factor 4B)
- WDFY3 (WD repeat and FYVE domain containing 3)
- STAT1 (signal transducer and activator of transcription 1)
- PCBP2 (poly(rC) binding protein 2)
- CEMIP (cell migration inducing hyaluronidase 1)
- DDX17 (DEAD-box helicase 17)
- TMEM45B (transmembrane protein 45B)
- ZFC3H1 (zinc finger C3H1-type containing)
- MKI67 (marker of proliferation Ki-67)
- RNF217 (ring finger protein 217)
- LGALS12 (galectin 12)
- BRWD1 (bromodomain and WD repeat domain containing 1)
- BIRC3 (baculoviral IAP repeat containing 3)
- N4BP2 (NEDD4 binding protein 2)
- USP9X (ubiquitin specific peptidase 9 X-linked)
- WDR26 (WD repeat domain 26)
- TANC2 (tetratricopeptide repeat, ankyrin repeat and coiled-coil containing 2)
- LRBA (LPS responsive beige-like anchor protein)
- ALPK1 (alpha kinase 1)
- LPCAT2 (lysophosphatidylcholine acyltransferase 2)
- NPAS2 (neuronal PAS domain protein 2)
- LRP1B (LDL receptor related protein 1B)
- MED13 (mediator complex subunit 13)
- CYTH1 (cytohesin 1)
- DYNC1H1 (dynein cytoplasmic 1 heavy chain 1)
- APLP2 (amyloid beta precursor like protein 2)
- CD109 (CD109 molecule)
- HECTD1 (HECT domain E3 ubiquitin protein ligase 1)
- MBOAT2 (membrane bound glycerophospholipid O-acyltransferase 2)
- TENT5A (terminal nucleotidyltransferase 5A)
- CEP192 (centrosomal protein 192)
- ZBTB1 (zinc finger and BTB domain containing 1)
- HNRNPLL (heterogeneous nuclear ribonucleoprotein L like)
- FRY (FRY microtubule binding protein)
- LANCL2 (LanC like glutathione S-transferase 2)
- ATP13A3 (ATPase 13A3)
- TBK1 (TANK binding kinase 1)
- PLOD2 (procollagen-lysine,2-oxoglutarate 5-dioxygenase 2)
- DDX6 (DEAD-box helicase 6)
- ELK4 (ETS transcription factor ELK4)
- AP3B1 (adaptor related protein complex 3 subunit beta 1)
- MIDEAS (mitotic deacetylase associated SANT domain protein)
- MARF1 (meiosis regulator and mRNA stability factor 1)
- NDE1 (nudE neurodevelopment protein 1)
- ATAD2B (ATPase family AAA domain containing 2B)
- JARID2 (jumonji and AT-rich interaction domain containing 2)
- PTPRM (protein tyrosine phosphatase receptor type M)
- CAMTA1 (calmodulin binding transcription activator 1)
- BLTP1 (bridge-like lipid transfer protein family member 1)
- ECT2 (epithelial cell transforming 2)
- ATG7 (autophagy related 7)
- C1D (C1D nuclear receptor corepressor)
- SHB (SH2 domain containing adaptor protein B)
- METTL9 (methyltransferase 9, His-X-His N1(pi)-histidine)
- SS18 (SS18 subunit of BAF chromatin remodeling complex)
- LYSMD3 (LysM domain containing 3)
- FRYL (FRY like transcription coactivator)
- SMG1 (SMG1 nonsense mediated mRNA decay associated PI3K related kinase)
- ATXN1 (ataxin 1)
- DSPP (dentin sialophosphoprotein)
- ESCO1 (establishment of sister chromatid cohesion N-acetyltransferase 1)
- TOP2A (DNA topoisomerase II alpha)
- NIBAN2 (niban apoptosis regulator 2)
- XDH (xanthine dehydrogenase)
- HAPSTR1 (HUWE1 associated protein modifying stress responses)
- RAD21 (RAD21 cohesin complex component)
- ZNF292 (zinc finger protein 292)
- YWHAQ (tyrosine 3-monooxygenase/tryptophan 5-monooxygenase activation protein theta)
- FNDC3B (fibronectin type III domain containing 3B)
- RPN1 (ribophorin I)
- TP53BP1 (tumor protein p53 binding protein 1)
- YY1AP1 (YY1 associated protein 1)
- USP24 (ubiquitin specific peptidase 24)
- SMTN (smoothelin)
- CDC42SE2 (CDC42 small effector 2)
- LRRC8C (leucine rich repeat containing 8 VRAC subunit C)
- ARID4A (AT-rich interaction domain 4A)
- KIF14 (kinesin family member 14)
- SEC16A (SEC16 homolog A, endoplasmic reticulum export factor)
- DNER (delta/notch like EGF repeat containing)
- GRB10 (growth factor receptor bound protein 10)
- SLC5A3 (solute carrier family 5 member 3)

Decreased expression (100):
GAPDH TMSB10 NDRG1 FTL MT2A TPT1 RPS3 LAMC2 EGR1 PKM PTMA RPL35A HSP90B1 RPS25 LMO7 RPL37A ANXA2 RPS6 SEC61G RPLP1 RPS8 S100A10 ACTG1 RPS12 B2M
SLC38A1 JMJD1C GPRC5A RPL34 CAV1 CD55 ARIH1 CST3 RPL31 RPS27A EIF1 RPL12 RPS24 CEACAM6 RAB7A DSCAM PPFIA1 RPL11 TXNRD1 RPL19 ELF3 RABGEF1 RPLP2 HSPA5 WSB1
NR4A2 MCTP1 CEACAM5 MCL1 CCNL1 PHLDB2 RPL5 MYOF RPS27 RPS23 TJP1 NSUN6 RPS29 HLA-B RPL8 RPS19 P4HB GRAMD1B SLC7A11 ASH1L STC1 IER3 RPLP0 RPS17 MYO1E
WASF2 RPL37 RPL7 RACK1 AKAP9 GNAS RPL23 ENO1 AKR1C1 CCNI RPS14 SPAG9 RPL9 GOLGA4 NAP1L1 TPD52 RPL30 DTNA USP53 AREG RPL36 SETD5 MYL12A PDIA3 BLZF1
